aconitine-6797
Homo sapiens, Harmonizome dataset CMAP Signatures of Differentially Expressed Genes for Small Molecules

Set type: small molecule perturbation
Association: gene-small molecule associations by differential expression of gene following small molecule perturbation
Measurement: gene expression by microarray

Increased expression (99):
DUSP13B, MUC6, AHNAK, PLXND1, EGFL7, WDR1, MARS1, YY1, PDLIM5, LAMA4, NR2F1, NPRL2, LRRN3, SLCO3A1, SLC11A1, CDH2, DACH1, TBX5, PCDHGA1, KPLCE, ICA1, PSD4, SPRR1A, FLJ22184, BGN,
PER3, MRTFA, SAYSD1, SLC6A3, IGHG1, BRF1, IFIT1, MYL10, CACNA1D, RREB1, RUNDC3B, PCDHA9, FADS2, SERHL2, LRRFIP1, COPZ2, IFI27, SLC15A1, SLC9A7, ZNF350, XYLB, COL6A1, RPH3A, NALF1, PTCRA,
KIAA0319L, MAPRE3, DOK1, SLC1A7, CA4, MYH14, FGF18, SLC48A1, EPN1, PLD3, LYL1, PGAP1, DNAJB12, GALNT12, LILRB3, SPINK5, CCNP, MED16, PCDHGA10, AKAP6, CLCN7, KCNAB2, VPS13B, CEP162, MPP3,
LINC03124, MINDY2, FN1, FANCE, MUC1, PLIN2, JAKMIP2, GNAS, SAP30, PMS2P2, TAOK1, MACF1, TJP3, PLAC4, RPL23AP53, MAPK7, ANKLE2, LTB4R, SPAG6, CALCB, COL11A2, FER1L4, OSBPL10, GSAP

Decreased expression (100):
- ABCA12 (ATP binding cassette subfamily A member 12)
- ACOT8 (acyl-CoA thioesterase 8)
- ADGRG2 (adhesion G protein-coupled receptor G2)
- ADPRM (ADP-ribose/CDP-alcohol diphosphatase, manganese dependent)
- AGBL5 (AGBL carboxypeptidase 5)
- AKAP12 (A-kinase anchoring protein 12)
- ARC (activity regulated cytoskeleton associated protein)
- ARID3B (AT-rich interaction domain 3B)
- ASPHD1 (aspartate beta-hydroxylase domain containing 1)
- BCORL1 (BCL6 corepressor like 1)
- BPHL (biphenyl hydrolase like)
- BRAF (B-Raf proto-oncogene, serine/threonine kinase)
- CAPG (capping actin protein, gelsolin like)
- CBR4 (carbonyl reductase 4)
- CBX8 (chromobox 8)
- CCDC134 (coiled-coil domain containing 134)
- CCT6B (chaperonin containing TCP1 subunit 6B)
- CD79B (CD79b molecule)
- CD82 (CD82 molecule)
- CDR2L (cerebellar degeneration related protein 2 like)
- CFD (complement factor D)
- CGREF1 (cell growth regulator with EF-hand domain 1)
- CNGB3 (cyclic nucleotide gated channel subunit beta 3)
- CORT (cortistatin)
- CTSF (cathepsin F)
- DGCR11 (DiGeorge syndrome critical region gene 11)
- DNMT3A (DNA methyltransferase 3 alpha)
- DSCAM (DS cell adhesion molecule)
- DSE (dermatan sulfate epimerase)
- DYRK3 (dual specificity tyrosine phosphorylation regulated kinase 3)
- ELAVL3 (ELAV like RNA binding protein 3)
- ETAA1 (ETAA1 activator of ATR kinase)
- EXD3 (exonuclease 3'-5' domain containing 3)
- F3 (coagulation factor III, tissue factor)
- FAM169A (family with sequence similarity 169 member A)
- FBRS (fibrosin)
- FBXL15 (F-box and leucine rich repeat protein 15)
- FBXO22 (F-box protein 22)
- FER (FER tyrosine kinase)
- GAMT (guanidinoacetate N-methyltransferase)
- GRAMD4 (GRAM domain containing 4)
- GRB7 (growth factor receptor bound protein 7)
- H2AC14 (H2A clustered histone 14)
- IGFBP6 (insulin like growth factor binding protein 6)
- LARP6 (La ribonucleoprotein 6, translational regulator)
- LGALS4 (galectin 4)
- LONP2 (lon peptidase 2, peroxisomal)
- LRRC61 (leucine rich repeat containing 61)
- MAN2C1 (mannosidase alpha class 2C member 1)
- MAST3 (microtubule associated serine/threonine kinase 3)
- MBTD1 (mbt domain containing 1)
- MED15 (mediator complex subunit 15)
- MED9 (mediator complex subunit 9)
- METTL8 (methyltransferase 8, tRNA N3-cytidine)
- MINDY3 (MINDY lysine 48 deubiquitinase 3)
- MNX1 (motor neuron and pancreas homeobox 1)
- MYL5 (myosin light chain 5)
- NDRG1 (N-myc downstream regulated 1)
- NDRG4 (NDRG family member 4)
- ONECUT2 (one cut homeobox 2)
- OVGP1 (oviductal glycoprotein 1)
- PACS1 (phosphofurin acidic cluster sorting protein 1)
- PADI1 (peptidyl arginine deiminase 1)
- PCDHGB5 (protocadherin gamma subfamily B, 5)
- PHC1 (polyhomeotic homolog 1)
- PLD2 (phospholipase D2)
- PLEKHB1 (pleckstrin homology domain containing B1)
- PLXNA3 (plexin A3)
- POLL (DNA polymerase lambda)
- POMT2 (protein O-mannosyltransferase 2)
- PRR14L (proline rich 14 like)
- RAB27B (RAB27B, member RAS oncogene family)
- RAC3 (Rac family small GTPase 3)
- RGS2 (regulator of G protein signaling 2)
- RPGR (retinitis pigmentosa GTPase regulator)
- RPL13P5 (ribosomal protein L13 pseudogene 5)
- SALL2 (spalt like transcription factor 2)
- SIRAL2 (SIR2 antiphage like 2)
- SLC25A21 (solute carrier family 25 member 21)
- SLC25A23 (solute carrier family 25 member 23)
- SLC35F5 (solute carrier family 35 member F5)
- SLC4A8 (solute carrier family 4 member 8)
- SLIT2 (slit guidance ligand 2)
- SMR3A (submaxillary gland androgen regulated protein 3A)
- SOX3 (SRY-box transcription factor 3)
- SP1 (Sp1 transcription factor)
- SULT2B1 (sulfotransferase family 2B member 1)
- SUN2 (Sad1 and UNC84 domain containing 2)
- SUPT3H (SPT3 homolog, SAGA and STAGA complex component)
- TFAP4 (transcription factor AP-4)
- TRAPPC14 (trafficking protein particle complex subunit 14)
- TTBK2 (tau tubulin kinase 2)
- TUBA3C (tubulin alpha 3c)
- USP27X (ubiquitin specific peptidase 27 X-linked)
- ZDHHC11 (zDHHC palmitoyltransferase 11)
- ZNF141 (zinc finger protein 141)
- ZNF35 (zinc finger protein 35)
- ZNF442 (zinc finger protein 442)
- ZNF480 (zinc finger protein 480)
- ZNF770 (zinc finger protein 770)
